Organism: Homo sapiens
Source: Enrichr library Disease Perturbations from GEO
Set type: genes differentially expressed in disease samples or models against controls
Resource: http://www.ncbi.nlm.nih.gov/geo/

Up-regulated or higher (320):
ACTA1, ACTA2, ACTG1, ACTR10, ADAR, ADIPOQ, ADSL, AKR1C1, ALDH2, ALDH9A1, ALDOA, AMPD1, ANKRD2, ANXA2, ARID5B, ART3, ASB8, ATF4, ATP1A2, ATP1B1, ATP1B3, ATP5F1A, ATP5IF1, ATP5MC2, ATP6V1E1,
B2M, BEX3, BLCAP, BLVRB, BTN3A2, C1S, CAB39, CAMLG, CAND2, CAPZA1, CARS2, CBX1, CCT4, CCT7, CCT8, CDIPT, CEBPB, CFD, CIAO2B, CIRBP, CKM, CKMT2, CLUH, CNBP, COA3,
COL4A1, COX17, CREG1, CSRP3, CTSC, CTSL, CUTA, CXCL10, CYB5R3, DAP3, DDX1, DDX21, DEFA3, DUSP22, DYNLT1, EEF1A1P9, EEF1B2, EEF1D, EIF1B, EIF3B, EIF3CL, EIF3G, EIF3H, EIF4H, ENO3,
ETFA, FABP4, FAU, FCGR3B, FEZ2, FLNC, FOXO3, FTL, FYCO1, GABARAPL2, GABARAPL3, GAPDH, GBP1, GLRX, GLUL, GMPR, GNG5, GPX1, GSTO1, GTPBP8, H2AZ1, HBA1, HBB, HBD, HBG2,
HLA-A, HLA-B, HLA-C, HLA-DRB1, HLA-DRB5, HLA-E, HMGB2, HMGN2, HMGN3, HNRNPA1, HNRNPA1P10, HOXC6, HSPA1A, HSPA1B, HSPA2, HSPB1, HUWE1, IARS1, IFI16, IFI27, IFI30, IFI44, IFI44L, IFIT1, IFIT3,
IFITM1, IFITM2, IFITM3, IGFBP7, IMPDH2, ISG15, JAK1, JTB, KARS1, KBTBD2, KLHDC2, KLHL21, LAMP1, LAP3, LDHB, LOC100505584, LRRC47, LYZ, MB, MDH2, METTL17, MIR22HG, MKNK2, MNDA, MOAP1,
MORF4L1, MORF4L2, MSRB2, MT1E, MT1H, MT1HL1, MT1X, MT2A, MTCH1, MX1, MYBPC2, MYF6, MYH7, MYL1, MYL11, MYL2, MYLK, MYOM1, NARS1, NBPF10, NBPF15, NCOA4, NDUFA1, NDUFA6, NDUFAB1,
NDUFB2, NDUFC1, NDUFC2, NDUFS5, NDUFS6, NFKBIA, NGRN, NNMT, NOP53, NOTCH2NLA, NPTN, NXN, OAT, OAZ1, ODC1, OPTN, PAM, PARK7, PARP12, PCNT, PDLIM1, PECAM1, PFKFB3, PLA2G4C, PLAAT4,
PLIN1, PLSCR1, PMP22, PNRC2, PPIA, PRDX1, PRDX6, PSMA3, PSMA4, PSMA6, PSMB1, PSMB5, PSMB8, PSMB9, PSMC1, PSMC2, PSMD11, PSMD2, PSMD4, PSMD6, PSME1, PSME2, PSMG2, PTGES3, RAB5IF,
RAC1, RAN, RAP1B, RBFOX1, REXO2, RGS2, RNH1, RPL12, RPL14, RPL15, RPL23A, RPL24, RPL3, RPL30, RPL36AL, RPL37A, RPL4, RPL41, RPL5, RPL6, RPLP0, RPN2, RPS12, RPS15, RPS18,
RPS19, RPS21, RPS23, RPS25, RPS27L, RPS3, RPS4X, RPSA, RRAD, RSAD2, RTRAF, S100A8, S100A9, SAA2, SARAF, SAT1, SCHIP1, SCNM1, SDCBP, SELL, SESN1, SF3B1, SGCG, SLC19A2, SLC25A5,
SLIRP, SLN, SNRPD3, SNRPG, SPATS2L, SPCS1, SRP14, SRP9, STARD7, STAT1, STBD1, SUMO3, SYNPO2L, TACC2, TAGLN, TAP1, TBCA, TM2D3, TMA7, TMSB10, TNNC2, TNNI2, TNNT3, TOMM6, TPT1,
TRAPPC8, TRIM22, TSC22D1, TSPAN8, TTN, TUBA1B, TUBA4A, TXNL1, UBE2G1, UBE2L6, UQCRH, VBP1, VCL, VPS26A, WARS1, XIST, XPO1, YPEL5, ZBED5, ZBTB16

Down-regulated or lower (280):
ACAT1, ACO2, ACTB, ACTN2, AGL, AGPAT1, AK1, ALS2CL, ANK1, ANXA6, APOBEC2, APOD, ARAF, ATP2A1, ATP2A2, ATP5F1B, ATP5MC3, ATP5ME, ATP5PD, ATP5PF, ATP6V0C, ATP6V1F, AURKAIP1, BANF1, BIN1,
BLOC1S1, CA3, CACNA1S, CAPN3, CAPNS1, CASQ1, CASQ2, CCNI, CD74, CD99, CDK16, CEP85, CHCHD2, COL15A1, COL1A1, COL1A2, COL3A1, COQ8A, COQ9, COX4I1, COX5A, COX5B, COX6A2, COX6C, COX7A1,
COX7B, COX7C, COX8A, COXFA4, CRYAB, CS, CST3, CTDNEP1, CYB5R1, CYC1, CYCS, DCN, DDB1, DES, DGCR6L, DLST, DTX2P1-UPK3BP1-PMS2P11, DUSP13B, DYNLRB1, E2F4, EEF1A1, EEF1A2, EEF2, EIF1, EIF3K,
EIF4A2, EIF4B, EPHX1, FABP3, FHL1, FHL3, FHOD1, FKSG49, FOS, FXYD1, G0S2, GABARAP, GAMT, GNAS, GOT1, GOT2, GPI, GPX3, GSN, GSTM1, GSTM2, GSTP1, GYPC, GYS1, H1-0,
HEBP2, HIGD2A, HOMER2, HSP90AB1, HSPA8, HSPB6, HSPB7, ID1, IDH2, IGFBP5, IGFBP6, IL32, IPO13, KLHDC3, KLHL41, KTN1, LAPTM4B, LDB3, LGALS1, MACROD1, MAP1LC3B, MEF2C, MGST3, MID1IP1, MLF2,
MRPL33, MYBPC1, MYH1, MYH2, MYH6, MYL12A, MYL12B, MYL3, MYL6B, MYO18A, MYOC, MYOT, MYOZ1, NBPF14, NDFIP1, NDRG2, NDUFA10, NDUFA13, NDUFB11, NDUFB3, NDUFB4, NDUFS2, NDUFS3, NDUFS4, NDUFS8,
NDUFV1, NDUFV2, NES, NFE2L1, NIPSNAP2, NMRK2, NNT, NRAP, OAZ2, OGDH, OPHN1, PABPC4, PADI2, PCBP1, PDLIM3, PEBP1, PFDN5, PFN1, PGAM2, PHB2, PHKG1, PHYH, PKD1P1, PKIA, PKM,
PLN, PNPLA2, PNRC1, POLR2J, PPP1R1A, PPP1R3C, PRKAG1, PRKCQ, PRMT1, PTGDS, PTP4A1, PTP4A3, PTPN3, PTPRO, PYGM, RACK1, RAD23A, RASA4CP, RBM38, RGS5, RHOA, RHOB, RNF11, RPL11, RPL13A,
RPL13AP6, RPL18AP3, RPL19, RPL21, RPL22, RPL23, RPL26, RPL27A, RPL28, RPL29, RPL32, RPL34, RPL35, RPL36A, RPL37, RPL39, RPL7A, RPL8, RPL9, RPLP1, RPS13, RPS14, RPS15A, RPS17, RPS20,
RPS24, RPS26, RPS27, RPS27A, RPS4Y1, RPS5, RPS9, RTN2, RYR1, S100A1, S100A10, S100A4, S100A6, SELENOW, SERPINF1, SLC25A11, SLC25A3, SLC25A4, SLC38A2, SMPX, SNRPD2, SNTA1, SNURF, SPAG7, SRPK3,
SVIL, SYNE2, TCAP, THBS4, TLE5, TNNC1, TNNI1, TNNT1, TOMM7, TPI1, TPM2, TPM3, TRDN, TRIP10, UBA1, UBAC1, UBC, UGP2, UQCR10, UQCR11, UQCRB, UQCRC1, UQCRQ, VDAC1, VIM,
VWF, YBX1, ZFAND3, ZNF106, ZNF91

Set: Dermatomyositis C0011633 human GSE5370 sample 334
Study: GSE5370
